Set: CPC011 A549 24H-maprotiline hydrochloride-10.0
Species: Homo sapiens
Database: Enrichr library LINCS L1000 Chem Pert
Set type: genes differentially expressed after treatment with a drug or compound
Resource: https://clue.io/

Up-regulated or higher (68):
AAGAB, ABCA5, AGR2, APOE, ARID4B, ARPC2, ATG9A, ATP2B2, BAX, BCAT2, BHLHE40, BIN3, BRAP, CACNA1D, CASC3, CCHCR1, CD84, CDK13, CDK4, CEP83, CLEC4A, COPS7A, CREB3L1, CTDSP2, DAG1,
DCTD, DDIT4, DGCR6L, EI24, EPRS1, FBXL6, GDF10, GMDS, GNL3L, GUCY1B1, GUF1, HEBP1, HEMK1, HLF, HLTF, HNRNPDL, HSPA13, IDH2, IFT122, KCNK7, KCNMA1, KDSR, KPNA6, KRT16, LOXL1,
LSM14A, NFIB, NOTCH1, NR1H2, NSUN5, NTRK2, P4HTM, PIN1P1, PTPN12, RASA1, SLC5A6, SRCAP, TATDN2, TBC1D31, TP53BP1, ZNF329, ZNF813, ZNF816

Down-regulated or lower (152):
ACTA1, ACTB, ACTR5, ADAM28, ADAM5, ADCK2, ADCY2, ADD3, ADGRA2, ADGRE3, ADRB2, AJAP1, ALDOB, ALPG, AMD1, AMH, AMIGO2, AMZ2, ANKRD36BP2, AP3S2, APPBP2, ARFIP2, ARHGDIB, ARHGEF40, ARMC8,
ASB1, ASB9, ASCC3, ASNS, ATP5MJ, ATP6V1D, BAD, BCL6, BICC1, BTN3A1, C2CD2, C9ORF38, CACFD1, CACNA1A, CACNA1I, CACNG2, CALB2, CALR, CAPNS1, CASKIN2, CD47, CD84, CD86, CDC14A, CDC16,
CDH18, CDHR1, CDK16, CDKL5, CDYL, CENPA, CES3, CHRNA4, CHRNG, CIAO3, CLDN9, CLN3, CNIH1, COG7, COL4A6, COL5A1, COMT, COX7C, CPA2, CRYBB1, CYP2D6, DAXX, DBN1, DEGS1, DHRS7B,
DNAJC6, DNPH1, DUSP3, DUT, EED, EPS8L2, ERGIC3, ESRRA, ETFB, FAM13A, FERMT2, FGF18, FGFR2, FOLH1, FOXD2, FRAT1, FRAT2, FUBP1, GABRG2, GABRR2, GAS7, GFI1B, GJB5, GML, GNB3,
GORASP2, GPATCH3, GPLD1, GPX7, GRK3, GTF2A1, GTPBP4, GUCY1A2, H2AC8, H2AZ2, H2BC5, HROB, IDUA, IER3IP1, IKBKE, IL1B, IL27RA, IL4R, INPP5B, KCND3, KCNQ2, KNOP1, LAGE3, LSR, MAPKBP1,
METTL4, MYL9, NGRN, NOC2L, NRIP3, PAFAH1B3, PKLR, PLXNA1, PRR15L, PSME2, PTGDR, PTPRC, RAB27A, RPAP1, RPL18, SOX11, STAT5B, SYNGR3, THAP11, TIMM17B, TOP2A, TOR1A, WASF3, WASHC3, ZC2HC1C,
ZDHHC6, ZNF10
